MAP1A
Homo sapiens, Harmonizome dataset LINCS L1000 CMAP CRISPR Knockout Consensus Signatures

microtubule-associated protein 1A. This gene encodes a protein that belongs to the microtubule-associated protein family. The proteins of this family are thought to be involved in microtubule assembly, which is an essential step in neurogenesis. The product of this gene is a precursor polypeptide that presumably undergoes proteolytic processing to generate the final MAP1A heavy chain and LC2 light chain. Expression of this gene is almost exclusively in the brain. Studies of the rat microtubule-associated protein 1A gene suggested a role in early events of spinal cord development. [provided by RefSeq, Jul 2008] (NCBI Entrez Gene Database, 4130)

Link: https://ncbi.nlm.nih.gov/gene/4130
Set type: gene perturbation
Association: gene-gene associations by differential expression of gene A following perturbation of gene B
Measurement: gene expression by L1000 assay

Increased expression (249):
GNAS MAGEA3 IKBKE TNFSF10 WT1 SIRT3 PEG10 HOXC6 AQP3 CLIC5 MEIS2 LYPD1 BBOX1 ZNF512B AMIGO2 LRRC17 JCHAIN VTCN1 FOLR1 PITX3 NIBAN1 SLC44A4 ACP5 PLAT MICAL2
TLCD3A KRT5 BHLHE41 DIPK1A NLRP2 IARS2 CYP4B1 PDZK1IP1 CCNA2 GABRP SFRP1 HMGCS1 FN1 SPRR1B CASP10 TMEM158 HERC5 CRABP2 TLE4 DNAJA3 NBL1 TRIM14 PRKCA LAPTM4B TRIB2
PRSS8 RAI14 PAPSS2 PLEKHA5 GMPR MNAT1 OPTN STK32B BTG3 SST KLK10 YTHDF1 CEACAM5 COL10A1 GSDME CFB GCH1 SUPV3L1 IFI44L COL11A1 PHLDA1 TBX2 MAGEA12 LGALS1 DDX11
MSLN IGFBP2 IFIT3 TM4SF1 COG7 RRAS2 SP140L TFPI2 GPNMB LGALS13 MUC16 RSAD2 OSBPL10 FUS FAM171A1 GATA2 PDGFC RGS13 BPHL GPRC5A TFPI KLF2 BAMBI CCL20 ST6GALNAC5
NEDD4 IER2 H2BC5 VIM NPR3 SPAG16 DOCK10 NXN NR2F2 KLK7 SOBP EGR1 BST2 OAS1 RPL36 GNG11 DLX2 CD82 TFAP2C TSPAN31 ADD3 OLR1 AKR7A2 GAS1 ATF3
HERC6 SGCE NRIP3 INPP4B GARRE1 ZNF264 XPNPEP1 LDAF1 ARMCX3 TGFB1I1 CYP1B1 TIMP1 OAT CCDC6 KRT6A SERPINB2 NR2F1 SLC16A4 CAPN3 CRISP3 EDNRA YME1L1 SLC12A1 TPM2 CDH6
FXYD3 S100A2 LY6E RIPOR2 GGT1 NSG1 PHTF2 GATM TMEM255A TRIM38 NFKBIE RTP4 NOX4 NTRK2 CPA4 LIMS1 RAB21 PRR5L CASP8 RASGRP1 ZFP36L1 ELF5 SUSD4 APOBEC3B KAT2B
TYRP1 ELF3 PARD3 MARCKSL1 AKR7A3 NME6 GIMAP4 GPRC5B CYP27B1 TIMP3 GDF15 FHIT PGGHG GUSBP3 UPK1B CCN2 FZD6 PLCL1 TMEM268 PHACTR4 OXTR CLDN10 CLDN4 ITK PELI1
CMAHP SLC5A6 KRT6B SLC34A2 BUD23 MME SPARC PDZD2 DEFB1 IL6R FXYD5 GALNT6 DPYSL3 EGOT DYNLL1 IFI44 OAS2 ZMAT3 CSPP1 PLXNC1 KLHL27 POU2AF1 LIF NUPR1 EIF2S3
NVL RCOR3 ZBTB43 PDE4B TACSTD2 TM7SF3 SLC5A1 SPINK5 EYA2 OGFOD1 IL7R URI1 ENC1 IFIT1 GNPTAB SLF2 MAGEA1 MAP2K3 MXRA7 WWC1 LGALS2 QPCT DNAJC12 SPRR2B

Decreased expression (250):
BEX1 PLA2G2A ACKR3 ABHD6 NPTX2 CFH TFF1 HTATIP2 AKR1C3 GLUL CTSZ CD14 LPCAT1 COQ8A CES1 MAOA F13A1 RARRES2 FCGBP VSIG4 PCNA AKR1C2 CLCA1 APMAP ATP1A2
OXA1L CUX2 HGD COX7A1 IRS2 ZNF423 SLC38A1 CDO1 TFF3 AKR1C1 NRCAM GPX3 GLA GPX2 GFAP STMN2 SPINT2 STEAP1 HSD17B4 EPHB2 ACSL1 IL1R2 CCNB1 CAV1 HHEX
TMSB15A ACTC1 NDRG1 RNASE2 FASN VSNL1 IGFBP5 PLPP3 TST IRS1 UCHL1 CPE NEFH PLOD2 MT3 MGST3 C14orf132 HSPB8 DHDDS F3 LASP1 CST3 TDO2 WIF1 CX3CR1
ZIC1 RTN1 MSRB1 RBPJ RPS5 HLX RB1 SNAP25 MS4A6A TYROBP FERMT1 GCLM ENPP2 ABCC3 CD163 CP SELENOP PNKP CFHR2 SLN CD320 ACD ELOVL5 TPD52L1 EEF1A2
RELN LGALS4 AKR1B10 MAP2K5 CALB2 CAV2 KRT19 CXCR4 GRIA2 ANGPTL4 MAP2K6 CDK2AP2 UGT2B4 INA CNPY3 TMEM47 MBL2 SLC1A3 INHBB EHHADH HEBP2 FADS1 PEG3 PGD FCER1G
SERPINA1 FMOD IGFBP4 HOMER2 SPON2 PLK1 MAN2A1 INSM1 GRB14 SLIT2 FPR1 THBS4 CEBPA CA2 ADGRG2 KIF1B SNX7 KIAA0232 MMP3 MUC2 ENO2 ADIRF ATP8A1 ADI1 SEPTIN4
NMB BGN BASP1 SETBP1 HSD11B1 HLA-DPA1 IL1R1 C1QB FKBP5 ARHGAP45 ST18 OLFM1 THPO NCOA6 CENPX PROCR VPS72 F2RL1 ITIH2 ATP2B2 CPT1A BID GAS7 PTPN2 STOM
HILPDA AP5M1 SH3BP4 NUDT11 MNDA TBXAS1 CCL4 GOLGA8A ADAM28 SDC2 PCDH17 FAM107A CIAO3 EDN3 SLC12A7 SLC46A3 GSTT1 DLG5 SMC1A GOLGA8H DHRS9 FUT9 LYVE1 EHBP1 LIPG
RUNX1 CSF1R LIMCH1 SLC22A1 ITGA5 FGL2 MKNK1 CTSG SPEN DDR2 CDA LEFTY1 ANKRD49 SYNRG ABAT SLC39A14 PLEK2 CEP15 F12 RCAN2 MGLL TSPAN13 ITGB2 HMGB3 DKK4
TMEM176B GALNT12 APCS APOC2 FZD5 HYOU1 CD93 SELENOF RAMP1 SHTN1 STC1 SORD AGR2 PRL GAP43 FRS2 CYBA SPARCL1 ASGR1 MS4A4A PWP1 LRP4 DKFZP586I1420 SMARCB1 COL15A1
